Silenced gene: NCKIPSD
Species: Homo sapiens
Database: CM4AI KOLF21J CRISPRi Gene Perturbation Atlas, Harmonizome

Up-regulated genes (221):
OR52K1, DEDD2, RNASE7, TMEM39A, MYLK2, NPAS4, NANOS2, ISLR, ART1, C3orf80, OIT3, PAAF1, GNG5B, URB2, ACAT1, SPON2, SMIM22, KIF21B, SLFN11, ADGRA2, CPO, MAPK11, CD300E, CAVIN4, NTSR2,
TCP11, ZNF366, FOXI2, C1orf141, CRYL1, OLIG3, GPR4, HAVCR1, CXCL2, UNC93A, ASPA, FSHR, TMEM235, INHBC, TBXT, UGT1A1, RBM25, BFSP2, PRKCG, GJB2, FBXO47, NT5C1A, WNT16, SLC28A2, CPA2,
CAMP, CBFA2T3, ISLR2, CELA3B, SASH3, CLSPN, SH2D1B, SIM2, SLC22A16, VAX1, ALDH18A1, PAX9, GRAP2, GFAP, H4C1, LACC1, XIRP2, CABS1, IP6K3, CLIC5, DRC1, BIRC3, MS4A12, A3GALT2, ANKRD2,
PRSS54, MYL10, KCNJ9, LCNL1, MAGED4, MSMB, MAGEA12, ARHGAP20, C9orf152, BTN1A1, OR9H1, TUBB8, TRMT10A, DAND5, SLC22A2, GABRG3, DUOX2, GPR68, KLRD1, HJV, H2BK1, SNX9, PDILT, SPPL2A, EMC3,
NFIL3, DDX10, PHKG1, FRK, FAM187B, ARHGDIB, ISOC2, ANKRD34A, SYN3, GSTM5, RETREG3, IMPG1, NKX6-1, RGPD4, FOXE3, CATSPERE, CDCP2, LRTM3, KCNK13, FOXD1, CCR4, SNX19, TNFRSF17, MSANTD5, HS3ST6,
ASCL5, ULBP1, AWAT1, FOXA2, NKX6-2, DHX57, H4C12, OR1A1, OR8D4, MAJIN, LPIN2, C4BPA, SLC45A2, FUT6, LRG1, C10orf120, OR56A5, SRPK3, PRDM9, GYS2, MMP20, ITGA10, SPMAP2L, VTN, CPEB1,
GAL3ST2, PCDHGB2, MTNR1B, TEX13B, CHMP3, PLAAT4, CD69, SOWAHA, ATP13A3, ERP27, PLA2G2F, UCN2, ZNF660-ZNF197, ITGA8, PHEX, ATP13A5, CAPN14, AREG, PCDHA7, TG, SLCO1B3, INSC, GATA3, NLRP5, TTC29,
SUPT20HL1, ERICH1, GPR26, ADAMTSL5, TOR2A, WFDC6, SCG2, LOC122526780, FCN3, DDIT4L, SLC6A3, BCL11A, PLCH2, PDCD1LG2, CXorf58, ROM1, EXTL1, AMER3, ANKZF1, CEP295NL, SCOC, APOA2, EXOC1L, IL40, C17orf113,
HSD17B2, MID1, MS4A5, SYNGR4, PHF24, BRDT, ZIC4, TDRD10, CLCA1, SLC25A29, MLC1, BCAS1, CEACAM20, RAB8B, PI4KB, PLA2G4E, NKX2-5, FAM168B, CCR7, FKBP1C, C13orf46
